Organism: Homo sapiens
Source: Harmonizome dataset CMAP Signatures of Differentially Expressed Genes for Small Molecules
Set type: small molecule perturbation
Association: gene-small molecule associations by differential expression of gene following small molecule perturbation
Measurement: gene expression by microarray

Increased expression (99):
ICAM1 DUSP4 PRODH EXT1 TNFRSF11B CES3 ULBP2 SERHL2 DDIT3 LPIN1 WIPI1 FLJ11292 BHLHE40 VLDLR PCDHGA10 IL32 HBEGF CEMIP MTUS2 RGS2 POPDC3 SLC1A4 ICA1 PLEKHF1 LTB
HMOX1 MAFF NFIL3 TRIM2 CHAC1 YPEL5 SAT1 GADD45A PMAIP1 NR4A2 TNFAIP3 IRS2 FAS TXNIP BTG2 TNFRSF10C MDM2 GPR87 HMGCS1 CCNG2 STIM1 RCAN1 PER1 VEGFA ERO1B
IRF1 INHBE DUSP1 C11orf16 GTPBP2 TMEM63A TNFRSF10B CDKN1A HSPA6 TLR2 NUPR1 HERPUD1 NCF4 ATF3 PIK3IP1 CDH6 KLHL24 NR4A1 MAPK8IP1 BCL3 AK1 RND1 ARID5A SRCAP MIR22HG
CTNS MT1F DNAJB9 ZNF165 RPL23AP53 PPP1R15A BORCS6 DDIT4 EGR1 ANG IL21R GLRX FKBP14 LARP6 GEM MBNL2 GABARAPL1 PRB3 KLF6 ARTN ISG20 CGA RNASE4 SLC7A11

Decreased expression (97):
- ACTL8 (actin like 8)
- AGMAT (agmatinase (putative))
- ALDH1B1 (aldehyde dehydrogenase 1 family member B1)
- BCL11B (BCL11 transcription factor B)
- BFSP1 (beaded filament structural protein 1)
- BGLAP (bone gamma-carboxyglutamate protein)
- BRINP3 (BMP/retinoic acid inducible neural specific 3)
- BRIP1 (BRCA1 interacting DNA helicase 1)
- C2CD2 (C2 calcium dependent domain containing 2)
- CARD8 (caspase recruitment domain family member 8)
- CASP8AP2 (caspase 8 associated protein 2)
- CCDC85C (coiled-coil domain containing 85C)
- CCNE2 (cyclin E2)
- CCNO (cyclin O)
- CDC7 (cell division cycle 7)
- CEBPA (CCAAT enhancer binding protein alpha)
- CHST8 (carbohydrate sulfotransferase 8)
- CISH (cytokine inducible SH2 containing protein)
- CPAP (centrosome assembly and centriole elongation protein)
- CSTA (cystatin A)
- CYP1A1 (cytochrome P450 family 1 subfamily A member 1)
- DCLRE1A (DNA cross-link repair 1A)
- DDX31 (DEAD-box helicase 31)
- DNA2 (DNA replication helicase/nuclease 2)
- DTL (denticleless E3 ubiquitin protein ligase adapter)
- ENTREP3 (endosomal transmembrane epsin interactor 3)
- EPPK1 (epiplakin 1)
- EVPL (envoplakin)
- FBXO5 (F-box protein 5)
- FKBP1B (FKBP prolyl isomerase 1B)
- FUT4 (fucosyltransferase 4)
- GLCE (glucuronic acid epimerase)
- GNG12 (G protein subunit gamma 12)
- GPX2 (glutathione peroxidase 2)
- GUSBP3 (GUSB pseudogene 3)
- HDAC11 (histone deacetylase 11)
- HEY2 (hes related family bHLH transcription factor with YRPW motif 2)
- HSPA2 (heat shock protein family A (Hsp70) member 2)
- HTR1E (5-hydroxytryptamine receptor 1E)
- IRF2BP1 (interferon regulatory factor 2 binding protein 1)
- KIF16B (kinesin family member 16B)
- KLRG1 (killer cell lectin like receptor G1)
- KRT13 (keratin 13)
- LIN7B (lin-7 cell polarity scaffold B)
- LOC729164
- LOC730101 (uncharacterized LOC730101)
- MACF1 (microtubule actin crosslinking factor 1)
- MAGI1 (membrane associated guanylate kinase, WW and PDZ domain containing 1)
- MANEA (mannosidase endo-alpha)
- MAP3K6 (mitogen-activated protein kinase kinase kinase 6)
- MAP4K2 (mitogen-activated protein kinase kinase kinase kinase 2)
- MDM4 (MDM4 regulator of p53)
- MEFV (MEFV innate immunity regulator, pyrin)
- MTARC1 (mitochondrial amidoxime reducing component 1)
- NEIL3 (nei like DNA glycosylase 3)
- NOL10 (nucleolar protein 10)
- NOL12 (nucleolar protein 12)
- NPY1R (neuropeptide Y receptor Y1)
- NT5E (5'-nucleotidase ecto)
- NXPE3 (neurexophilin and PC-esterase domain family member 3)
- OLFML2A (olfactomedin like 2A)
- PACS1 (phosphofurin acidic cluster sorting protein 1)
- PARPBP (PARP1 binding protein)
- PCDHA6 (protocadherin alpha 6)
- PHC1 (polyhomeotic homolog 1)
- PIGN (phosphatidylinositol glycan anchor biosynthesis class N)
- PLEKHA2 (pleckstrin homology domain containing A2)
- PLPPR1 (phospholipid phosphatase related 1)
- POLE (DNA polymerase epsilon, catalytic subunit)
- POLE2 (DNA polymerase epsilon 2, accessory subunit)
- POLR1G (RNA polymerase I subunit G)
- PTPRU (protein tyrosine phosphatase receptor type U)
- RAD51AP1 (RAD51 associated protein 1)
- RCBTB2 (RCC1 and BTB domain containing protein 2)
- RIBC2 (RIB43A domain with coiled-coils 2)
- RPAP1 (RNA polymerase II associated protein 1)
- RPGRIP1L (RPGRIP1 like)
- SCAI (suppressor of cancer cell invasion)
- SCD5 (stearoyl-CoA desaturase 5)
- SCML2 (Scm polycomb group protein like 2)
- SECTM1 (secreted and transmembrane 1)
- SKP2 (S-phase kinase associated protein 2)
- SLC68A1 (solute carrier family 68 member 1)
- SLC6A14 (solute carrier family 6 member 14)
- STEEP1 (STING1 ER exit protein 1)
- SUSD4 (sushi domain containing 4)
- TBL1XR1 (TBL1X/Y related 1)
- TRIM36 (tripartite motif containing 36)
- TWSG1 (twisted gastrulation BMP signaling modulator 1)
- VASH2 (vasohibin 2)
- VCPIP1 (valosin containing protein interacting protein 1)
- WDR76 (WD repeat domain 76)
- ZDHHC18 (zDHHC palmitoyltransferase 18)
- ZMYM3 (zinc finger MYM-type containing 3)
- ZNF480 (zinc finger protein 480)
- ZNF532 (zinc finger protein 532)
- ZNF551 (zinc finger protein 551)

Gene list: mometasone-2896
